Gene list: Francisella tularensis tularensis Schu S4_human_Peripheral blood monocyte_GDS3298_microbe:206
Species: Homo sapiens
Database: Enrichr library Microbe Perturbations from GEO
Study: GDS3298
Set type: genes differentially expressed after infection
Resource: http://www.ncbi.nlm.nih.gov/geo/

Up-regulated or higher (298):
ENO1-AS1, GCH1, BAG3, FLT1, LOC100288009, PGM3, CCL19, SCARNA17, IFT57, INSIG1, ZRSR2P1, HEY1, H2BC8, HERPUD1, C22orf42, H3C1, SLC3A2, PMAIP1, IL27, ANKRD33B, CD38, NFKBIA, LINC00158, LOC100130705, GFPT1,
SCN1B, DLL1, MARCO, EBI3, NFKB1, LOC644656, SELENOK, MAFG, LOC642361, HSPA1B, SEC24A, ACSL5, CMPK2, EPS8, SOD2, LEAP2, ABHD17C, CXCL3, PLAC8, GADD45G, TXNDC5, CKB, LINC01215, MT1E, FXYD6,
CALU, DNAJB9, MSC, CCR7, IL12B, FSD1L, TNIP3, SELENOS, IL15RA, SIGLEC15, IFI44L, EHD1, H4C1, NIBAN1, HSPA13, LOC374443, LINC00595, TNFAIP3, CES1, HSPA1A, MGLL, CLGN, EOGT, PKIG, MAP4K4,
MAL, SLC7A5, EPOP, G0S2, SERPINB2, ALOX15B, MAP3K8, SMIM10L2B, SLCO4A1, GOT1, MMP1, DTX4, LINC00515, ELOVL7, SND1-IT1, SESN2, NFKBIZ, TMEM88, ARNT2, JAKMIP2, UBTD2, LOC346887, BCL2A1, LINC00520, LAMP3,
STK26, DLGAP1-AS2, HEG1, SERPINB9, IRF1, BTAF1, ZC3H11D, ABTB2, CSF2, MAFF, LOC100131541, LINC00528, HECW2, IL1B, SNN, PDIA5, NEURL3, SPINK1, SNAI1, PPP1R15A, PLPP3, MIR663AHG, GPR137B, ADGRE1, CXCL8,
CXCL1, SLC7A11, KCNJ2, ITGA1, PI3, CHAC1, ARL5B, LOC100507390, LOC731424, GMPPB, GADD45B, PDGFA, RSAD2, GRAMD1A, IL23A, CYP3A5, DNTTIP2, TLCD3A, ITGB8, TFPI2, SNX9, ISG20, HCAR3, MSANTD3, GEM,
TNFSF15, TSPYL2, IL6, H2AC15, DUSP2, CCL4, GADD45A, MSTO2P, FKSG49, CDC42EP3, PLK2, GOLGA4, ERV3-2, ENTPD7, TRAF1, TNF, LOC100288781, AEN, NMRAL2P, SCARNA2, TRIM28, RIPK2, MST1L, IL36G, ACOD1,
ZP3, AMIGO2, LOC284513, SGPP2, EPM2AIP1, GPR84, LOC644090, CD83, NEU4, CYP27B1, LINC00926, LOC100506589, GARS1, LOC100505500, TNFAIP6, STAT4, FAIM, HSPA2, ADCY3, THAP4, DLL4, LOC100506130, LOC100505656, ADA, RPS16P5,
TRIM16, BANP, MMP10, LOC100286895, TRIP10, CD200, GNL3, HTR2B, MIR4435-2HG, PNPLA8, ZHX2, FLJ00290, BCAT1, CSF3, CCL5, CD40, ZC3H12A, PTX3, CCL3, SEC24D, FOSL1, LOC285628, SLC2A6, MIR155HG, SPAG5,
TCEAL9, IFNG, RASGRP1, IL36RN, LAMB3, CD80, LOC100133660, IARS1, RPA4, ADNP2, CA12, MCOLN2, SDF2L1, SHMT2, NID1, IL2RA, HES4, SERPINB7, TCF7L2, LIMK2, LINC00115, HIVEP2, DNAJC25, SPECC1L, IL12A,
NCR3LG1, LOC100287572, GCLM, PDIA4, HBA1, BABAM2-AS1, LOC100286993, PDE6H, C3, INHBA, F3, GPRC5A, MIR22HG, SNHG15, DDX21, MMP19, FOSB, TRIB3, PHACTR1, NRARP, LOC100132735, IL1A, RCN1, GJB2, CCL20,
HYOU1, MPV17L, IL10, DUSP5, CXCL2, CYB5D1, HBB, UNC5B, PTGS2, DNAJB11, MFSD2A, SUCNR1, ID2, LONP1, CD274, NIPAL4, GBF1, SERPINB9P1, LOC100289049, BEX2, GCLC, SLAMF7, LOC100506098

Down-regulated or lower (302):
ABCB10, ABTB3, ACAD8, ACP5, ADA2, ADAM28, ADAP2, ADORA2B, ADORA3, AKT1, ALG6, ALG8, ALOX5, ANXA4, APPL1, ARHGAP18, ARHGAP19, ARHGAP9, ARHGEF6, ARRB2, ASGR1, ASGR2, ATG16L2, ATG4C, AUH,
AVPI1, BLVRB, BMAL1, BMF, BST1, BTK, C16orf54, C1orf162, CAB39, CALHM2, CATSPER1, CCR2, CD101, CD14, CD163, CD180, CD300LF, CD302, CD36, CD72, CD86, CD9, CDA, CDK5, CEBPA,
CEBPD, CELF2, CFD, CIAO2A, CKLF, CLEC10A, CLMN, COL23A1, COLEC12, CORO1A, CORO1B, CPNE2, CPNE3, CPPED1, CPVL, CREBL2, CRYBG1, CRYL1, CRYZ, CSF1R, CTSK, CTSO, CXCL16, CYBRD1, CYP1B1,
CYP27A1, CYP2S1, DBNDD2, DCLRE1B, DCXR, DDAH2, DEFA3, DERA, DHRS9, DNMT1, DOK2, DPEP2, DRAM2, DSC2, DUSP23, ECI2, EEIG2, ELMO1, EMB, ENG, ENPP2, ERMP1, ETFB, F13A1, FAM174A,
FAM8A1, FBP1, FCGR2B, FCGR2C, FCGR3A, FCGR3B, FCGRT, FCRLB, FES, FGL2, FIG4, FKBP5, FN1, FN3KRP, FOS, FPR3, FRAT1, FSAF1, FUCA1, FYB1, GAA, GAPT, GASK1B, GCA, GCHFR,
GDE1, GDPD3, GIMAP4, GLIPR2, GLT1D1, GLUL, GMCL1, GMFG, GPR34, GPX1, GPX3, GRAMD4, GRK3, GRN, H1-0, HEXB, HHEX, HLA-DMA, HLA-DMB, HLA-DPA1, HLA-DRB3, HOXB2, HTRA1, HVCN1, IGFLR1,
IL13RA1, IL1R2, IMPA2, ISCA2, ITGA4, JAML, JPT1, KCNE3, KCNJ15, KCTD12, KIAA0930, LEPROTL1, LGALS2, LILRA2, LMAN2L, LMO2, LOC100129550, LOC100131993, LOC100133583, LOC100508342, LOC100509635, LOC100510495, LOC100510692, LOC286052, LRRC25,
LRRK2, LTA4H, LXN, LYZ, MAP3K14, MAPK14, MARCHF1, MARCHF2, MAST3, MIF4GD, MMP9, MNDA, MPEG1, MPV17, MRC1, MS4A4A, MS4A6A, MSRA, MYO1F, NAGA, NAIP, NCEH1, NCF4, NCKAP1L, NFE2,
NPL, NUP37, NUP85, NUPR1, OSTF1, OTULINL, PAK1, PAQR8, PCYOX1L, PDCL3P4, PDGFC, PECAM1, PEX11B, PLD3, PLXDC2, POLR3GL, POP5, PPM1M, PPP1R21, PPT1, PRAM1, PRPS2, PSTPIP1, PTGFRN, PTGS1,
PUDP, PYCARD, PYGL, RAB11FIP1, RAB34, RAB3D, RACGAP1, RASA4, RASA4CP, RASSF2, RBL2, RFLNB, RGS18, RGS19, RMI1, RNASE1, RNASE4, RNASE6, RNF135, RPS6KA1, RRM1, RTN1, SAMHD1, SCP2, SERPINF1,
SIRPB2, SLA, SLAMF8, SLC16A6, SLC18B1, SLC25A1, SLC27A1, SLC35A1, SLC37A2, SLC39A10, SLC44A1, SLC46A3, SLC9A6, SMAP2, SNX30, SORL1, SPINT2, STK38L, TAX1BP3, TBL1X, TBXAS1, TGFBI, TGFBR2, THYN1, TIFAB,
TIMP2, TLR1, TLR6, TM6SF1, TMCO6, TMEM14C, TMEM170B, TMEM176A, TMEM71, TMEM9, TNFSF13, TPK1, TSHZ1, TST, TTYH3, TUBA1A, UBAC1, UBD, VAMP8, VCAN, VMO1, VSIG4, VSIR, YPEL4, ZMYND15,
ZNF217, ZNF700
